Set: Lidocaine (hydrochloride)_LOX-IMVI
Species: Homo sapiens
Database: Harmonizome dataset Tahoe Therapeutics Tahoe 100M Perturbation Atlas
Description: Lidocaine (hydrochloride) perturbation in LOX-IMVI cell line (Tahoe Therapeutics)
Set type: drug perturbation
Association: gene-drug perturbation associations by differential expression of gene following drug perturbation
Measurement: gene expression by RNA-seq

Increased expression (100):
- EXT1 (exostosin glycosyltransferase 1)
- AHNAK (AHNAK nucleoprotein)
- TPT1 (tumor protein, translationally-controlled 1)
- HSPA5 (heat shock protein family A (Hsp70) member 5)
- ABL2 (ABL proto-oncogene 2, non-receptor tyrosine kinase)
- LOC112694756 (uncharaterized LOC112694756)
- VCL (vinculin)
- ERRFI1 (ERBB receptor feedback inhibitor 1)
- CD44 (CD44 molecule (IN blood group))
- HMGA2 (high mobility group AT-hook 2)
- SMURF2 (SMAD specific E3 ubiquitin protein ligase 2)
- EFNA5 (ephrin A5)
- SAMD4A (sterile alpha motif domain containing 4A)
- TM4SF1 (transmembrane 4 L six family member 1)
- DST (dystonin)
- PLEC (plectin)
- NAV1 (neuron navigator 1)
- NEDD4L (NEDD4 like E3 ubiquitin protein ligase)
- FLNA (filamin A)
- CAVIN1 (caveolae associated protein 1)
- HSPA8 (heat shock protein family A (Hsp70) member 8)
- LIMS1 (LIM zinc finger domain containing 1)
- HDAC9 (histone deacetylase 9)
- EEF2 (eukaryotic translation elongation factor 2)
- USP34 (ubiquitin specific peptidase 34)
- EIF1 (eukaryotic translation initiation factor 1)
- SLC38A2 (solute carrier family 38 member 2)
- H1-4 (H1.4 linker histone, cluster member)
- MACF1 (microtubule actin crosslinking factor 1)
- MYH9 (myosin heavy chain 9)
- DYNC1H1 (dynein cytoplasmic 1 heavy chain 1)
- RPL4 (ribosomal protein L4)
- PGK1 (phosphoglycerate kinase 1)
- RASSF8 (Ras association domain family member 8)
- SIPA1L1 (signal induced proliferation associated 1 like 1)
- RPL38 (ribosomal protein L38)
- PRKCE (protein kinase C epsilon)
- BCAR3 (BCAR3 adaptor protein, NSP family member)
- PALM2AKAP2 (PALM2 and AKAP2 fusion)
- HAS2 (hyaluronan synthase 2)
- ITGA3 (integrin subunit alpha 3)
- BZW1 (basic leucine zipper and W2 domains 1)
- RPL6 (ribosomal protein L6)
- DOCK1 (dedicator of cytokinesis 1)
- ELL2 (elongation factor for RNA polymerase II 2)
- OGT (O-linked N-acetylglucosamine (GlcNAc) transferase)
- HNRNPA2B1 (heterogeneous nuclear ribonucleoprotein A2/B1)
- ACTG1 (actin gamma 1)
- NFAT5 (nuclear factor of activated T cells 5)
- RPL3 (ribosomal protein L3)
- KDM4B (lysine demethylase 4B)
- NAP1L1 (nucleosome assembly protein 1 like 1)
- RPLP0 (ribosomal protein lateral stalk subunit P0)
- IGF2BP2 (insulin like growth factor 2 mRNA binding protein 2)
- PLOD2 (procollagen-lysine,2-oxoglutarate 5-dioxygenase 2)
- ARPC2 (actin related protein 2/3 complex subunit 2)
- RPS24 (ribosomal protein S24)
- RACK1 (receptor for activated C kinase 1)
- TEAD1 (TEA domain transcription factor 1)
- FRMD6 (FERM domain containing 6)
- BMAL2 (basic helix-loop-helix ARNT like 2)
- KLF6 (KLF transcription factor 6)
- RAB1A (RAB1A, member RAS oncogene family)
- CXCL8 (C-X-C motif chemokine ligand 8)
- MSANTD3 (Myb/SANT DNA binding domain containing 3)
- KPNA4 (karyopherin subunit alpha 4)
- PTPRK (protein tyrosine phosphatase receptor type K)
- PRRC2B (proline rich coiled-coil 2B)
- MAP4K4 (mitogen-activated protein kinase kinase kinase kinase 4)
- IQGAP1 (IQ motif containing GTPase activating protein 1)
- CFAP251 (cilia and flagella associated protein 251)
- CSNK1A1 (casein kinase 1 alpha 1)
- CTTN (cortactin)
- ARHGEF10 (Rho guanine nucleotide exchange factor 10)
- HIVEP2 (HIVEP zinc finger 2)
- TFPI (tissue factor pathway inhibitor)
- CAPN2 (calpain 2)
- ASAP1 (ArfGAP with SH3 domain, ankyrin repeat and PH domain 1)
- TAF15 (TATA-box binding protein associated factor 15)
- HNRNPK (heterogeneous nuclear ribonucleoprotein K)
- RNF213 (ring finger protein 213)
- TOP1 (DNA topoisomerase I)
- MAP2K1 (mitogen-activated protein kinase kinase 1)
- YWHAZ (tyrosine 3-monooxygenase/tryptophan 5-monooxygenase activation protein zeta)
- PTPN1 (protein tyrosine phosphatase non-receptor type 1)
- RPL37A (ribosomal protein L37a)
- NLK (nemo like kinase)
- KDM3A (lysine demethylase 3A)
- MYO10 (myosin X)
- HLA-E (major histocompatibility complex, class I, E)
- MICAL2 (microtubule associated monooxygenase, calponin and LIM domain containing 2)
- INHBA (inhibin subunit beta A)
- ENO1 (enolase 1)
- HS3ST3A1 (heparan sulfate-glucosamine 3-sulfotransferase 3A1)
- INTS6 (integrator complex subunit 6)
- NPM1 (nucleophosmin 1)
- AEBP2 (AE binding protein 2)
- MAN2A1 (mannosidase alpha class 2A member 1)
- RPL37 (ribosomal protein L37)
- EIF4G3 (eukaryotic translation initiation factor 4 gamma 3)

Decreased expression (100):
- TMSB10 (thymosin beta 10)
- POTEF (POTE ankyrin domain family member F)
- MMP12 (matrix metallopeptidase 12)
- PABPC1 (poly(A) binding protein cytoplasmic 1)
- RPS6 (ribosomal protein S6)
- PTMA (prothymosin alpha)
- HMGA1 (high mobility group AT-hook 1)
- GAPDH (glyceraldehyde-3-phosphate dehydrogenase)
- LIMCH1 (LIM and calponin homology domains 1)
- NDRG1 (N-myc downstream regulated 1)
- VIM (vimentin)
- PFN1 (profilin 1)
- RPS19 (ribosomal protein S19)
- SLC8A1 (solute carrier family 8 member A1)
- RPL21 (ribosomal protein L21)
- EGR1 (early growth response 1)
- MSN (moesin)
- PCBP2 (poly(rC) binding protein 2)
- RPL35A (ribosomal protein L35a)
- DTNA (dystrobrevin alpha)
- ADAM9 (ADAM metallopeptidase domain 9)
- RPLP2 (ribosomal protein lateral stalk subunit P2)
- PHLDA1 (pleckstrin homology like domain family A member 1)
- ERO1A (endoplasmic reticulum oxidoreductase 1 alpha)
- UGCG (UDP-glucose ceramide glucosyltransferase)
- RNF145 (ring finger protein 145)
- FTL (ferritin light chain)
- RPS23 (ribosomal protein S23)
- NUP58 (nucleoporin 58)
- GPC6 (glypican 6)
- PRKG1 (protein kinase cGMP-dependent 1)
- ZNF292 (zinc finger protein 292)
- FOSL1 (FOS like 1, AP-1 transcription factor subunit)
- SERPINE1 (serpin family E member 1)
- ZFP36L1 (ZFP36 like 1 zinc finger CCCH-type)
- P4HB (prolyl 4-hydroxylase subunit beta)
- FNDC3B (fibronectin type III domain containing 3B)
- NRP2 (neuropilin 2)
- PTBP3 (polypyrimidine tract binding protein 3)
- TXNIP (thioredoxin interacting protein)
- DPYD (dihydropyrimidine dehydrogenase)
- PTK2 (protein tyrosine kinase 2)
- RBMS3 (RNA binding motif single stranded interacting protein 3)
- RPS14 (ribosomal protein S14)
- RPS16 (ribosomal protein S16)
- YBX1 (Y-box binding protein 1)
- SBF2 (SET binding factor 2)
- IGFBP3 (insulin like growth factor binding protein 3)
- UBA6 (ubiquitin like modifier activating enzyme 6)
- MSR1 (macrophage scavenger receptor 1)
- TFG (trafficking from ER to golgi regulator)
- HSP90AA1 (heat shock protein 90 alpha family class A member 1)
- MT2A (metallothionein 2A)
- RPL36 (ribosomal protein L36)
- TMPRSS15 (transmembrane serine protease 15)
- REV3L (REV3 like, DNA directed polymerase zeta catalytic subunit)
- PDIA3 (protein disulfide isomerase family A member 3)
- RDX (radixin)
- ARID2 (AT-rich interaction domain 2)
- NUCKS1 (nuclear casein kinase and cyclin dependent kinase substrate 1)
- PKM (pyruvate kinase M1/2)
- RPL8 (ribosomal protein L8)
- ATF7IP (activating transcription factor 7 interacting protein)
- PTMS (parathymosin)
- ATP11B (ATPase phospholipid transporting 11B (putative))
- BRWD1 (bromodomain and WD repeat domain containing 1)
- DEK (DEK proto-oncogene)
- SPARC (secreted protein acidic and cysteine rich)
- TAOK3 (TAO kinase 3)
- PLEKHA5 (pleckstrin homology domain containing A5)
- AXL (AXL receptor tyrosine kinase)
- SLC2A3 (solute carrier family 2 member 3)
- PARD3 (par-3 family cell polarity regulator)
- RPS11 (ribosomal protein S11)
- SHANK1 (SH3 and multiple ankyrin repeat domains 1)
- SLC2A1 (solute carrier family 2 member 1)
- RBPJ (recombination signal binding protein for immunoglobulin kappa J region)
- PSMD14 (proteasome 26S subunit, non-ATPase 14)
- SHC1 (SHC adaptor protein 1)
- MYADM (myeloid associated differentiation marker)
- HELZ (helicase with zinc finger)
- SAMD3 (sterile alpha motif domain containing 3)
- SOX5 (SRY-box transcription factor 5)
- RPS21 (ribosomal protein S21)
- DNER (delta/notch like EGF repeat containing)
- ENO2 (enolase 2)
- SH3BGRL3 (SH3 domain binding glutamate rich protein like 3)
- RPS25 (ribosomal protein S25)
- KMT2E (lysine methyltransferase 2E (inactive))
- QKI (QKI, KH domain containing RNA binding)
- TCF7L2 (transcription factor 7 like 2)
- P4HA1 (prolyl 4-hydroxylase subunit alpha 1)
- FXR1 (FMR1 autosomal homolog 1)
- CDK19 (cyclin dependent kinase 19)
- PUM2 (pumilio RNA binding family member 2)
- CSRP1 (cysteine and glycine rich protein 1)
- MIDEAS (mitotic deacetylase associated SANT domain protein)
- CDKAL1 (CDKAL1 threonylcarbamoyladenosine tRNA methylthiotransferase)
- KMT2D (lysine methyltransferase 2D)
- RYBP (RING1 and YY1 binding protein)
